# GSE202175_1_v_0_triptolide_mouse

Organism: Mus musculus (genes given as human orthologs)
Source: Harmonizome dataset RummaGEO Drug Perturbation Signatures
Set type: drug perturbation
Association: gene-drug perturbation associations by differential expression of gene following drug perturbation
Measurement: gene expression by RNA-seq

nc group replicate liver normal saline (nc) method oral gavage 7 days vs mtp+cr group replicate liver 300î¼g/kg moderate dose tp + 100 mg/kg cr (mtp+cr) method oral gavage 7 days (RummaGEO, )

Increased expression (14):
- APOF (apolipoprotein F)
- C1QBP (complement C1q binding protein)
- CRAT (carnitine O-acetyltransferase)
- CYP27B1 (cytochrome P450 family 27 subfamily B member 1)
- DPP7 (dipeptidyl peptidase 7)
- EML3 (EMAP like 3)
- F12 (coagulation factor XII)
- FOXRED1 (FAD dependent oxidoreductase domain containing 1)
- GNAS (GNAS complex locus)
- GTF2B (general transcription factor IIB)
- HYAL2 (hyaluronidase 2)
- RHBDD2 (rhomboid domain containing 2)
- SBSN (suprabasin)
- TFAP2B (transcription factor AP-2 beta)

Decreased expression (61):
ACER2, ADAM23, ADGRF5, ADGRL4, AKT3, AMOTL1, ANKRD53, ARHGAP31, ARRB1, C1QTNF1, CD38, CNKSR3, CYP4B1, DNASE1L3, DSE, EDIL3, EHD3, ELK3, ENTPD1, EPB41L2, EZH1, F8, FAM167A, FAM171A1, FAT4,
FGD5, FILIP1, FLT1, FLT4, GIMAP4, ITPKB, KDR, KIT, KYNU, LGALSL, LHFPL2, LRRK2, MAML2, MMRN2, MRC1, MYLIP, NAV1, NRP2, NTN4, PCDHGA4, PITPNC1, PLEKHG1, PLXNC1, PRKCQ, PTPRB,
RASAL2, RGL1, SEMA6A, SKIL, STAB2, STK17B, TCF7L2, TLR4, TSPAN7, WIPF1, ZNF366

Study: GSE202175
Link: https://rummageo.com/term-search?q=GSE202175
